Gene list: Cysteamine (hydrochloride)_COLO 205
Species: Homo sapiens
Database: Harmonizome dataset Tahoe Therapeutics Tahoe 100M Perturbation Atlas
Description: Cysteamine (hydrochloride) perturbation in COLO 205 cell line (Tahoe Therapeutics)
Set type: drug perturbation
Association: gene-drug perturbation associations by differential expression of gene following drug perturbation
Measurement: gene expression by RNA-seq

Increased expression (100):
LCN2 LMO7 DSCAM SPTBN1 MYO1E CYP3A5 PHF3 SLC12A2 ANXA2 ERN1 EGR1 STAT1 STK24 SRRM2 SMAD3 MACC1 TSC22D1 DNAJC15 AREG TMC5 FTH1 STAT3 MCL1 DIAPH1 EFNB2
MX1 N4BP2L2 CTNNB1 C6orf132 ARIH1 PLSCR1 SHB APLP2 BICRAL AKAP13 NCEH1 ZSWIM6 TJP1 ACTN4 EIF3A VCL STS PDZD8 MX2 ACTG1 XDH POU2F2 NFKBIZ CEMIP2 INTS6
MYH9 ELOF1 SLC2A1 ERBIN BCLAF1 RAB7A DNAJC3 MYO5B BCL2L1 SEMA4B SDC4 MAP3K5 HIVEP2 SLC20A2 SMYD3 ZHX2 SYNE2 ZNFX1 PPP1R15A UBR1 AFF1 RHPN2 PLAUR SH3PXD2A ETV6
MCU SPRED1 SIPA1L2 TMEM62 NFAT5 RPL7L1 NEBL SMARCA2 RAD51B USP54 RPS12 CRIM1 TRIM25 BAIAP2L1 RAPGEF2 TOP1 TNFRSF10B UBE3A PSEN1 CYSTM1 PITPNC1 IRS2 ITGA2 RNF213 MAP7

Decreased expression (100):
- HSPA5 (heat shock protein family A (Hsp70) member 5)
- HSP90B1 (heat shock protein 90 beta family member 1)
- PTMA (prothymosin alpha)
- LYZ (lysozyme)
- GAPDH (glyceraldehyde-3-phosphate dehydrogenase)
- RNF149 (ring finger protein 149)
- P4HA1 (prolyl 4-hydroxylase subunit alpha 1)
- AHNAK (AHNAK nucleoprotein)
- ERO1A (endoplasmic reticulum oxidoreductase 1 alpha)
- AP3B1 (adaptor related protein complex 3 subunit beta 1)
- BTBD9 (BTB domain containing 9)
- SCD (stearoyl-CoA desaturase)
- TMSB10 (thymosin beta 10)
- ABLIM1 (actin binding LIM protein 1)
- PLA2G2A (phospholipase A2 group IIA)
- TPT1 (tumor protein, translationally-controlled 1)
- PDIA4 (protein disulfide isomerase family A member 4)
- CALR (calreticulin)
- ZKSCAN1 (zinc finger with KRAB and SCAN domains 1)
- XAF1 (XIAP associated factor 1)
- FTL (ferritin light chain)
- RRBP1 (ribosome binding protein 1)
- DLG1 (discs large MAGUK scaffold protein 1)
- MBNL2 (muscleblind like splicing regulator 2)
- FNDC3B (fibronectin type III domain containing 3B)
- PDIA3 (protein disulfide isomerase family A member 3)
- RHOBTB3 (Rho related BTB domain containing 3)
- ACBD3 (acyl-CoA binding domain containing 3)
- RPS24 (ribosomal protein S24)
- B2M (beta-2-microglobulin)
- ARHGEF38 (Rho guanine nucleotide exchange factor 38)
- FUT8 (fucosyltransferase 8)
- MT2A (metallothionein 2A)
- RBM39 (RNA binding motif protein 39)
- KDM3A (lysine demethylase 3A)
- MORF4L2 (mortality factor 4 like 2)
- UBR2 (ubiquitin protein ligase E3 component n-recognin 2)
- RPL35A (ribosomal protein L35a)
- NT5C3A (5'-nucleotidase, cytosolic IIIA)
- ESYT2 (extended synaptotagmin 2)
- LCORL (ligand dependent nuclear receptor corepressor like)
- WSB1 (WD repeat and SOCS box containing 1)
- ANXA1 (annexin A1)
- NPEPPS (aminopeptidase puromycin sensitive)
- TOP2A (DNA topoisomerase II alpha)
- CANX (calnexin)
- H1-0 (H1.0 linker histone)
- MUC20 (mucin 20, cell surface associated)
- PRELID2 (PRELI domain containing 2)
- FDPS (farnesyl diphosphate synthase)
- GOLGA4 (golgin A4)
- FRMD5 (FERM domain containing 5)
- HIVEP3 (HIVEP zinc finger 3)
- NPSR1 (neuropeptide S receptor 1)
- NEDD9 (neural precursor cell expressed, developmentally down-regulated 9)
- NCOR1 (nuclear receptor corepressor 1)
- BRCA2 (BRCA2 DNA repair associated)
- MKLN1 (muskelin 1)
- RBPJ (recombination signal binding protein for immunoglobulin kappa J region)
- TJP2 (tight junction protein 2)
- ZMYND8 (zinc finger MYND-type containing 8)
- SBF2 (SET binding factor 2)
- PTGR1 (prostaglandin reductase 1)
- WASF2 (WASP family member 2)
- MKI67 (marker of proliferation Ki-67)
- MXI1 (MAX interactor 1, dimerization protein)
- LDHA (lactate dehydrogenase A)
- B3GALT5 (beta-1,3-galactosyltransferase 5)
- GMDS (GDP-mannose 4,6-dehydratase)
- CDK6 (cyclin dependent kinase 6)
- MBOAT2 (membrane bound glycerophospholipid O-acyltransferase 2)
- PLOD2 (procollagen-lysine,2-oxoglutarate 5-dioxygenase 2)
- CLTC (clathrin heavy chain)
- ERRFI1 (ERBB receptor feedback inhibitor 1)
- TTC3 (tetratricopeptide repeat domain 3)
- TMEM123 (transmembrane protein 123)
- COG6 (component of oligomeric golgi complex 6)
- PCK1 (phosphoenolpyruvate carboxykinase 1)
- AGR2 (anterior gradient 2, protein disulphide isomerase family member)
- PTEN (phosphatase and tensin homolog)
- KMT2E (lysine methyltransferase 2E (inactive))
- PRKCA (protein kinase C alpha)
- GNAS (GNAS complex locus)
- CMIP (c-Maf inducing protein)
- DIAPH3 (diaphanous related formin 3)
- TMEM263 (transmembrane protein 263)
- FANCI (FA complementation group I)
- MT1X (metallothionein 1X)
- BIRC6 (baculoviral IAP repeat containing 6)
- MECOM (MDS1 and EVI1 complex locus)
- EPCAM (epithelial cell adhesion molecule)
- TSHZ2 (teashirt zinc finger homeobox 2)
- RSRC2 (arginine and serine rich coiled-coil 2)
- CDC42BPA (CDC42 binding protein kinase alpha)
- FNIP1 (folliculin interacting protein 1)
- HNRNPU (heterogeneous nuclear ribonucleoprotein U)
- RAB1A (RAB1A, member RAS oncogene family)
- MSI2 (musashi RNA binding protein 2)
- S100A6 (S100 calcium binding protein A6)
- PDE8A (phosphodiesterase 8A)
